# BLZ-945

Organism: Homo sapiens
Source: Harmonizome dataset DeepCoverMOA Drug Mechanisms of Action
Set type: drug perturbation
Association: gene-small molecule associations by differential expression of gene following small molecule perturbation
Measurement: protein expression by mass spectrometry

High expression (98):
PPARD, STARD7, TXN2, PAQR7, ZNF776, TMTC2, DNPEP, PCGF5, FUNDC1, CALM2, CDKN3, HSBP1, SPC24, BANF1, CLTA, CD99, EWSR1, UBXN8, RPLP1, MYT1, ADPRH, POLR2M, UNC13C, ACTN4, EHF,
XYLB, TTC3, GFOD2, SBNO2, RPLP2, NDUFAB1, CES3, HINT3, UBQLN2, JPT1, PSRC1, TNNC2, MCFD2, ZNF749, PKM, ENOX1, CYB5A, CYP4F11, TTN, NUP62, NUCB1, ZNF280B, COMMD9, NABP2, MXRA7,
MAZ, FHL3, SRXN1, TRMT112, SUPT3H, TMSB10, BRD8, GCSH, POLR2K, ERH, MYL6, SPATA13, ATP6V0D1, ZBTB39, SERPINC1, SGTA, STK16, NR2F2, PEX19, SIVA1, PGLS, DCTPP1, CTSL, DOHH, PHACTR2,
GNB1, HMOX1, COX5A, POP5, VEZF1, TMEM87B, NTHL1, NFU1, ESYT2, SLC7A11, PAFAH1B2, MAGEA6, TMEM200A, NBEA, RPE, TK2, ABRACL, AMMECR1L, ALAS1, CEP290, COX11, DXO, CSTF2T

Low expression (100):
KMT2B, ANK2, ALPK3, SYTL4, FUT1, TMEM160, NIPA1, TAF1D, LEPROTL1, DUOX1, ZZZ3, UBTD2, SLC25A28, PLEKHN1, CLASP1, SLC26A2, WASHC2C, TOMM40L, RAB29, HNRNPU, CASP9, PIP, KPNA5, SCAPER, TENM2,
PPIE, TRMT2B, RAB30, SLC9A1, ENPP5, PCSK9, RAD54L, RBM23, ZNF771, SNCA, ZCCHC10, VAMP4, LAMA3, C2CD2L, ILRUN, MTERF1, CMC1, EVL, PIP5K1C, METTL9, PROS1, TNFRSF12A, ZNF354A, ERCC6, GIGYF1,
NDFIP2, DNAH12, DTWD2, LAPTM4A, PLEKHG6, DIPK2A, PFKFB4, MTRF1L, TMEM222, TMCC3, CLSTN1, ACTMAP, WDR25, SLC35A1, CARMIL2, PANK3, RASSF7, TMCO4, PXK, NR1H2, NEIL3, QPCTL, TMEM115, MFSD6, APPBP2,
ACSL6, MYO9A, SMPD1, SEPTIN5, HSP90AA4P, AMPD1, PYGM, CNST, PRKRIP1, VSIR, ICAM5, JMJD4, TRIM35, FANCL, DHRS11, ZRSR2, TEAD3, SESN2, ITGAM, AP4E1, MSANTD2, ACBD5, OGFRL1, C1GALT1, GALNT11

Link: https://pubchem.ncbi.nlm.nih.gov/compound/46184986
